# CRCGN011_HEPG2_24H:E22

Organism: Homo sapiens
Source: Harmonizome dataset Carcinogenome Chemical Perturbation Carcinogenicity Signatures
Set type: small molecule perturbation
Association: gene-small molecule perturbation associations by differential expression of gene following small molecule perturbation
Measurement: gene expression by L1000 assay

n-nitrosodiethylamine 5.03 um perturbation at 24 h in HEPG2 (Carcinogenome)

Increased expression (33):
- RPL39L (ribosomal protein L39 like)
- MOK (MOK protein kinase)
- CARMIL1 (capping protein regulator and myosin 1 linker 1)
- INPP4B (inositol polyphosphate-4-phosphatase type II B)
- NOTCH1 (notch receptor 1)
- PPARG (peroxisome proliferator activated receptor gamma)
- P4HTM (prolyl 4-hydroxylase, transmembrane)
- E2F2 (E2F transcription factor 2)
- CHN1 (chimerin 1)
- SNAP25 (synaptosome associated protein 25)
- DENND2D (DENN domain containing 2D)
- IKBKE (inhibitor of nuclear factor kappa B kinase subunit epsilon)
- SSBP2 (single stranded DNA binding protein 2)
- LCN2 (lipocalin 2)
- GSTZ1 (glutathione S-transferase zeta 1)
- SOCS2 (suppressor of cytokine signaling 2)
- JADE2 (jade family PHD finger 2)
- NMU (neuromedin U)
- PUS7L (pseudouridine synthase 7 like)
- CYB561 (cytochrome b561)
- PSMB8 (proteasome 20S subunit beta 8)
- SRC (SRC proto-oncogene, non-receptor tyrosine kinase)
- HSPA1A (heat shock protein family A (Hsp70) member 1A)
- BMP4 (bone morphogenetic protein 4)
- HDAC2 (histone deacetylase 2)
- NFATC4 (nuclear factor of activated T cells 4)
- IGFBP3 (insulin like growth factor binding protein 3)
- FPGS (folylpolyglutamate synthase)
- BRCA1 (BRCA1 DNA repair associated)
- NMI (N-myc and STAT interactor)
- CHEK2 (checkpoint kinase 2)
- TMEM14B (transmembrane protein 14B)
- TMEM100 (transmembrane protein 100)

Decreased expression (38):
- CCDC86 (coiled-coil domain containing 86)
- LDHD (lactate dehydrogenase D)
- FABP5 (fatty acid binding protein 5)
- ST6GALNAC2 (ST6 N-acetylgalactosaminide alpha-2,6-sialyltransferase 2)
- ZNF586 (zinc finger protein 586)
- C2CD5 (C2 calcium dependent domain containing 5)
- CD320 (CD320 molecule)
- MAP7 (microtubule associated protein 7)
- POLR2I (RNA polymerase II subunit I)
- PPP2R3C (protein phosphatase 2 regulatory subunit B''gamma)
- STAMBP (STAM binding protein)
- TLE1 (TLE family member 1, transcriptional corepressor)
- GNAS (GNAS complex locus)
- OXA1L (OXA1L mitochondrial inner membrane insertase)
- ALDH7A1 (aldehyde dehydrogenase 7 family member A1)
- UBXN2B (UBX domain protein 2B)
- GRWD1 (glutamate rich WD repeat containing 1)
- ZNF302 (zinc finger protein 302)
- RNF167 (ring finger protein 167)
- PLEKHJ1 (pleckstrin homology domain containing J1)
- YME1L1 (YME1 like 1 ATPase)
- AZGP1 (alpha-2-glycoprotein 1, zinc-binding)
- COX6B1 (cytochrome c oxidase subunit 6B1)
- ZNF146 (zinc finger protein 146)
- SPAG4 (sperm associated antigen 4)
- CAPNS1 (calpain small subunit 1)
- SNCA (synuclein alpha)
- WDR44 (WD repeat domain 44)
- TCN2 (transcobalamin 2)
- ETNK1 (ethanolamine kinase 1)
- CSNK1E (casein kinase 1 epsilon)
- PCK2 (phosphoenolpyruvate carboxykinase 2, mitochondrial)
- ALDH1A1 (aldehyde dehydrogenase 1 family member A1)
- PRPF4 (pre-mRNA splicing tri-snRNP complex factor PRPF4)
- UCN (urocortin)
- FRK (fyn related Src family tyrosine kinase)
- CHAMP1 (chromosome alignment maintaining phosphoprotein 1)
- ITGAM (integrin subunit alpha M)
